Artemether_SW 1088
Homo sapiens, Harmonizome dataset Tahoe Therapeutics Tahoe 100M Perturbation Atlas

Artemether perturbation in SW 1088 cell line (Tahoe Therapeutics)

Set type: drug perturbation
Association: gene-drug perturbation associations by differential expression of gene following drug perturbation
Measurement: gene expression by RNA-seq

Increased expression (100):
- ATP13A3 (ATPase 13A3)
- COL6A3 (collagen type VI alpha 3 chain)
- AKAP12 (A-kinase anchoring protein 12)
- MYH9 (myosin heavy chain 9)
- CDH13 (cadherin 13)
- ETS1 (ETS proto-oncogene 1, transcription factor)
- TRIO (trio Rho guanine nucleotide exchange factor)
- HSPA5 (heat shock protein family A (Hsp70) member 5)
- NAMPT (nicotinamide phosphoribosyltransferase)
- VIM (vimentin)
- FAM13A (family with sequence similarity 13 member A)
- RABGEF1 (RAB guanine nucleotide exchange factor 1)
- SPTBN1 (spectrin beta, non-erythrocytic 1)
- UBA6 (ubiquitin like modifier activating enzyme 6)
- SOD2 (superoxide dismutase 2)
- RAB8B (RAB8B, member RAS oncogene family)
- RBM39 (RNA binding motif protein 39)
- CD44 (CD44 molecule (IN blood group))
- ERO1A (endoplasmic reticulum oxidoreductase 1 alpha)
- HYCC1 (hyccin PI4KA lipid kinase complex subunit 1)
- CLINT1 (clathrin interactor 1)
- STC1 (stanniocalcin 1)
- FMNL2 (formin like 2)
- KCNMA1 (potassium calcium-activated channel subfamily M alpha 1)
- MATR3 (matrin 3)
- SND1 (staphylococcal nuclease and tudor domain containing 1)
- UGCG (UDP-glucose ceramide glucosyltransferase)
- RNF216 (ring finger protein 216)
- HELZ (helicase with zinc finger)
- GOLGA4 (golgin A4)
- TNIP1 (TNFAIP3 interacting protein 1)
- ANXA2 (annexin A2)
- HSP90B1 (heat shock protein 90 beta family member 1)
- SEPTIN2 (septin 2)
- HOOK2 (hook microtubule tethering protein 2)
- GRB10 (growth factor receptor bound protein 10)
- SUCO (SUN domain containing ossification factor)
- ELL2 (elongation factor for RNA polymerase II 2)
- ANLN (anillin, actin binding protein)
- INSIG2 (insulin induced gene 2)
- ERRFI1 (ERBB receptor feedback inhibitor 1)
- COPB1 (coat protein complex I subunit beta 1)
- CXCL8 (C-X-C motif chemokine ligand 8)
- SRP54 (signal recognition particle 54)
- CANX (calnexin)
- P4HA2 (prolyl 4-hydroxylase subunit alpha 2)
- FNDC3B (fibronectin type III domain containing 3B)
- ANXA5 (annexin A5)
- LUC7L2 (LUC7 like 2, pre-mRNA splicing factor)
- JMJD1C (jumonji domain containing 1C)
- HNRNPC (heterogeneous nuclear ribonucleoprotein C)
- SLC4A7 (solute carrier family 4 member 7)
- PPFIBP1 (PPFIB scaffold protein 1)
- BACE2 (beta-secretase 2)
- SEC24A (SEC24 homolog A, COPII component)
- SPATS2L (spermatogenesis associated serine rich 2 like)
- RBPJ (recombination signal binding protein for immunoglobulin kappa J region)
- NCOR1 (nuclear receptor corepressor 1)
- AKAP13 (A-kinase anchoring protein 13)
- KLF7 (KLF transcription factor 7)
- PRELID2 (PRELI domain containing 2)
- COL3A1 (collagen type III alpha 1 chain)
- PRKRIP1 (PRKR interacting protein 1)
- WDR41 (WD repeat domain 41)
- ITGB1 (integrin subunit beta 1)
- RAB2A (RAB2A, member RAS oncogene family)
- UBC (ubiquitin C)
- RSRC2 (arginine and serine rich coiled-coil 2)
- ABL2 (ABL proto-oncogene 2, non-receptor tyrosine kinase)
- COG5 (component of oligomeric golgi complex 5)
- HMGB2 (high mobility group box 2)
- HSP90AB1 (heat shock protein 90 alpha family class B member 1)
- CTNND1 (catenin delta 1)
- OSBPL9 (oxysterol binding protein like 9)
- FNBP1L (formin binding protein 1 like)
- NAV2 (neuron navigator 2)
- ARRDC3 (arrestin domain containing 3)
- OGA (O-GlcNAcase)
- TENT5A (terminal nucleotidyltransferase 5A)
- TAX1BP1 (Tax1 binding protein 1)
- IL6ST (interleukin 6 cytokine family signal transducer)
- AKAP9 (A-kinase anchoring protein 9)
- SOCS5 (suppressor of cytokine signaling 5)
- RND3 (Rho family GTPase 3)
- VCL (vinculin)
- AVL9 (AVL9 cell migration associated)
- PGK1 (phosphoglycerate kinase 1)
- LOX (lysyl oxidase)
- SKIC3 (SKI3 subunit of superkiller complex)
- SQSTM1 (sequestosome 1)
- RAI14 (retinoic acid induced 14)
- MT2A (metallothionein 2A)
- AUH (AU RNA binding methylglutaconyl-CoA hydratase)
- TMEM39A (transmembrane protein 39A)
- GNAI3 (G protein subunit alpha i3)
- STK4 (serine/threonine kinase 4)
- DNAJB14 (DnaJ heat shock protein family (Hsp40) member B14)
- ZNF654 (zinc finger protein 654)
- SMURF1 (SMAD specific E3 ubiquitin protein ligase 1)
- APP (amyloid beta precursor protein)

Decreased expression (100):
GAPDH, TGFBI, PSD3, IGFBP3, CYP1B1, PHLDA1, POTEF, FN1, HMGA2, TIMP3, PKM, FTL, CCNI, COL6A1, EGR1, PDE4D, LDHA, ITGA3, COL1A1, VEGFA, TUBB, TNS3, IL6, SLC38A2, ACTG1,
HMGB1, RPLP1, DPYD, TNNC1, RUNX1, CD99, MAP1B, DDX50, RBMS1, MAP1LC3B, SIK3, SEPTIN7, ELP4, RRBP1, KIZ, RPL23, CALM1, FUS, MBD5, F3, EFHD2, PTPRG, CHD9, SLC8A1, SCD,
C2CD2, NCOR2, SF3B3, MAML2, CCND1, RPL28, IRF2BP2, H3-3B, WWOX, STAT1, PIAS1, PLEKHA5, RNF11, IMMP2L, NDRG1, RIGI, SREBF2, RAD51B, NSD1, RSPRY1, PRSS23, AP3B1, NALF1, FHIT, CDC42EP3,
VGLL4, NPAS2, GFPT2, CCDC57, NAV1, ECE1, SLC7A11, GSE1, CST3, AFF3, CDK14, NCOA7, RPS14, BNIP3L, ZRANB2, LPP, NFIX, GUK1, ERCC6L2, RPL32, YY1, VDAC1, PRPF40A, TNRC6B, FAM234A
